Gene set: Lomustine-4.2 mg/kg in Corn Oil-Rat-Liver-3d
Species: Rattus norvegicus
Database: Enrichr library DrugMatrix
Set type: genes differentially expressed in rat or human cells and tissues after a compound
Resource: https://ntp.niehs.nih.gov/drugmatrix/

Up-regulated or higher (327):
A2m, Abcb11, Abhd14b, Abhd2, Acsl4, Acta2, Auh, Agt, Ahcy, Akap4, Akr1a1, Aldh6a1, Ang, Apoa1, Apoa2, Apoa5, Apoc1, Araf, Arf5, Arg1, Arl8b, Asgr1, Asgr2, Tat, Atp1b1,
Atp5mc2, Atp5mf, Azgp1, Baat, Bnip3l, Bri3, Bsg, Btf3, Bzw1, C1s, C4bpa, C5h1orf210, C5h1orf50, C9h2orf69, Ca3, Ca5a, Cavin3, Ccs, Cd302, Cdc42ep4, Cdkn1a, Cdo1, Cebpa, Cfap20, Cfi,
Churc1, Cisd1, Cldn3, Cmbl, Cmpk1, Cope, Cops9, Cox19, Crot, Ctdsp1, Cth, Ctsh, Ctsl, Cxcl1, Cyb5a, Cyp2c22, Cyp51, Cyp7a1, D2hgdh, Dazap1, Dgat2, Dmgdh, Dram2, Echs1, Ehhadh,
Eif2s2, Eif4a1, Eif5, Emc3, Enc1, Etf1, Ethe1, Farsb, Fbxo9, Fetub, Fgb, Fkbp5, Fmo1, Fmo3, Ftcd, Fth1, Gabarap, Gc, Gchfr, Gck, Gdi2, Gjb1, Gls2, Glyatl2, Gnmt,
Grhpr, Guk1, Hacl1, Hao2, Hcfc1r1, Herpud1, Hhex, Higd2a, HIST1H4B, Hmgcr, Hmox1, Hprt1, Hrg, Hsd17b6, HSD3B, Iah1, Idi1, Ifrd1, Il6r, Immt, Imp3, Ip6k2, Isoc2b, Itih3, Itih4,
Ivd, Ivns1abp, Jagn1, Kat2b, Khk, Klf15, Klf9, Lamtor2, Lias, LOC679725, Lsr, Lurap1l, Macrod1, Mag, Map2k5, Mat1a, Mbl1, Mfsd2a, Mgat2, Mif, Minpp1, Mrfap1, Mrpl16, Mrpl32, Mrpl43,
Mrps16, Mrps18b, Mrps25, Mrps31, Mrps35, Mrps9, Msrb1, Mtarc1, Mtch2, Mtr, Mtss1, Naxd, Ncln, Ndufa10l1, Ndufa5, Ndufb11, Ndufb8, Ndufs2, Ndufs7, Nipsnap1, Nipsnap3a, Nit1, Nit2, Nme3, Nob1,
Nr1i2, Nr2f6, Nr3c1, Nrbp2, Nrep, Nsun2, Nudt16l1, Nudt21, Nudt4, Nupr1, Orm1, Pabir1, Park7, Pbld1, Pck1, Pdk1, Pecr, Pex14, Pfkfb1, Pgam1, Pgcka1, Phb2, Pigr, Pigu, Pkdcc,
Plau, Plbd2, Plg, Pnpla2, Pold4, Polg2, Pon1, Popdc2, Ppa1, Ppcs, Ppm1a, Ppp1r3c, Ppp2r1b, Prdx1, Prelid1, Proc, Prodh2, Psma1, Psma6, Psmb10, Psmb7, Psmd2, Psmd3, Psmd6, Puf60,
Pxmp2, Pxmp4, Rab29, Rad23b, Rapgef5, Rarres2, Rbbp7, Rcl1, Retreg1, Retsat, Rexo2, RGD1561181, RGD1563521, Rnase4, Rnd2, Rnf130, Rnf139, Rnf8, Rpl10, Rpl12, Rpl18, Rpl23, Rpl39, Rps10, Rps15,
Rps20, Rps3a, Rrbp1, S100b, Sar1b, Sc5d, Sdhb, Sds, Sec22b, Selenbp1, Selenop, Sephs2, Serpina11, Serpina3c, Serpina3m, Serpina3n, Serpind1, Serping1, Sert1, Sertad1, Shmt2, Sigmar1, Slc22a1, Slc25a25, Slc27a2,
Slc38a2, Slc38a4, Slc66a2, Slc6a13, Smim14, Sod1, Spcs3, Spp2, Sqor, Stac3, Stard10, Stat3, Stmp1, Taldo1, Tarbp2, Tars1, Terf2ip, Timm17b, Tmbim6, Tmem205, Tmem223, Tmem256, Tmem53, Tnfrsf12a, Tnfsf12,
Tob2, Tpt1, Trak2, Trap1, Trappc1, Trappc5, Trappc6a, Trim28, Tsku, Tst, Ube2b, Ube2g2, Ubl4a, Uqcrh, Use1, Uso1, Vdac3, Vkorc1, Vps29, Wbp1l, Wbp2, Wdr12, Wdr83os, Wfdc2, Zfand6,
Zfp189, Zfp354a

Down-regulated or lower (273):
Aadac, Abcc6, Acaa2, Acadl, Acadm, Acly, Acox1, Acox2, Acp2, Acsl1, Acsm2, Actl6a, Acy1, Adh1c, Adora3, Adra2b, Adtrp, Agl, Akr1c14, Akr1d1, Akr7a3, Alas2, Alb, Aldh3a2, Amacr,
Ankrd13c, Apcs, Apoe, Arap1, Arhgef19, As3mt, Asic3, Atp5mc1, Atp5mc3, Atp5pb, Avpr1a, Babam2, Bckdhb, Bkgd, Btbd1, C13h1orf115, C3, C4bpb, C9, Calm2, Ccl6, Cd14, Cd63, Cd74, Cdc42,
Cdh1, Cept1, Ces1c, CES5, Cisd3, Clp1, Clu, Cmc1, Comt, Copa, Cox7b, Cp, Cpb2, Cpq, Csde1, Ctsc, Cxcl12, Cxxc5, Cycs, Cyp1a2, Cyp2a2, Cyp2c6, Cyp2e1, Cyp2f4, Dab2ip,
Ddc, Dhrs1, Dlc1, Dmac1, Dnajc15, Dnase1l3, Dnpep, Dpyd, Dusp7, Dynll1, Eef2, Enpep, Ephx2, Erlin1, Esd, Faap24, Fabp1, Fabp7, Fads1, Fads2, Fbxw5, Fos, Foxa2, G0s2, G6pc1,
Gbe1, Gclm, Ghdc, Glod5, Gnpnat1, Grpel1, Gsta2, Gstm1, Gsta3, Gstt3, Gucy1b2, Haao, Hacd2, Hadh, Hadhb, Havcr1, Hibadh, Hmga2, Hnrnpk, Hnrnpm, Hp, Hspa5, Hspa8, Hspb3, Hspe1, Ibsp,
Icam1, Id2, Id3, Inhbe, Insig2, Ip6k1, Jun, Kank1, Katnbl1, Kcna2, Kdelr2, Pnp, Kynu, Lage3, Lamp1, Lamtor1, Lcat, Ldha, Ldhal1, LOC100125365, LOC120101643, LOC685548, Ltap1, Mal2, Maob,
Mdh2, Me1, Mgat3, Mgat4b, Mgst1, Mmp2, Mpc1, Mrpl28, Msmo1, Mtarc2, Myd88, Ndufb5, Nedd4, Nedd8, Nfe2l2, Nfib, Nlgn2, Nme2, Nomo1, Npc2, Nqo1, Nr1h3, Nr1h4, Nsdhl, Oaf,
Osgin1, Otc, Pah, Pcbp1, Pdia3, Pdia4, Peli1, Perp, Pgap6, Pgk1, Pgrmc1, Pitpnb, Pkig, Plekhb1, Plk2, Plpp3, Pnrc1, Pon2, Prdx2, Prkd3, Prph, Psma2, Psma5, Psmb3, Psmd11,
Psmg1, Pts, Pttg1ip, Rab38, Rack1, Rai14, Rb1, Rbm8a, Rbp1, RGD1564906, RGD1565157, Rpl10a, Rpl32, Rpl6, Rps17, Rps6, Rrp7a, RT1-Da, S100a16, Scn4a, Serf2, Serp1, Serpini2, Slc10a1, Slc19a2,
Slc22a18, Slc22a7, Slc25a30, Slc34a2, Slc39a8, Smad5, Smpd1, Snrnp25, Snrpel1, Sparc, Spon2, Sptbn1, Srd5a1, St3gal6, Stt3b, Sub1, SULT1C1, Sult1e1, Sult2a1, Sumo3, Sypl1, Tbca, Tcp1, Tm4sf4, Tmed2,
Tmed7, Tmed9, Tmem150a, Tmem176a, Tmem97, Tmpo, Tram1, Trnt1, Tsc22d1, Tspan12, Ttn, Tubb4b, Ubqln1, Ugdh, UGT1A6, Vdac2, Vps25, Vps51, Vtn, Xpo7, Ywhah, Zfp36l1
